Organism: Homo sapiens
Source: Harmonizome dataset NIBR DRUG-seq U2OS MoA Box Gene Expression Profiles
Set type: drug perturbation
Association: gene-drug perturbation associations by differential expression of gene following drug perturbation
Measurement: gene expression by RNA-seq

Increased expression (1):
SF3B6

Decreased expression (1):
- DMAP1 (DNA methyltransferase 1 associated protein 1)

Gene list: BD-73-TX58_0.1uM
Dose=0.1uM, 5-Aminoquinolin-8-Ol, Apoptosis Inducers;Proteasome Inhibitors;NF-kappaB (NFKB) Activation Inhibitors targeting PSMB5, NFKB1, NFKB2, PSMA1, PSMA2, PSMA3, PSMA4, PSMA5, PSMA6, PSMA7, PSMB1, PSMB2, PSMB3, PSMB4, PSMB6, PSMB7, PSMB8, PSMB9, PSMB10, PSMC3, PSMC5, PSMD1, PSMD2, PSMD3, PSMD4, PSMD7, PSMD8, PSMD11, PSMD13, PSMB11, PSMA8 (Novartis, 416002)
Link: https://pubchem.ncbi.nlm.nih.gov/compound/416002
